Organism: Homo sapiens
Source: PTMsigDB
Category: sites that change under a treatment, curated by PhosphoSitePlus

Proteins with sites that go up (54):
- AFF4 (ALF transcription elongation factor 4): S499 up; PMID 17525332, 18077418
- AKT1 (AKT serine/threonine kinase 1): S473 up; PMID 12101233, 11389054, 12897059
- ATE1 (arginyltransferase 1): S169 up; PMID 17525332, 18077418
- ATF2 (activating transcription factor 2): T69 up; T71 up; PMID 10777545, 7737129, 7737130, 7824938, 12110590
- ATM (ATM serine/threonine kinase): S1981 up; PMID 15870257, 12556884, 16293623, 15792956, 17124492, 19336000 and 2 more
- BAP1 (BRCA1 associated deubiquitinase 1): S592 up; PMID 18077418, 24211834
- BRCA1 (BRCA1 DNA repair associated): S1423 up; S1524 up; PMID 11114888, 11278964, 15096610
- CDC25C (cell division cycle 25C): S216 up; PMID 15870257, 15629715
- CDK1 (cyclin dependent kinase 1): Y15 up; PMID 15618221, 17396146, 19477925, 19917613
- CHEK1 (checkpoint kinase 1): S317 up; PMID 12588868, 18272544, 16293623, 17526493, 24632611, 15159397 and 7 more
- CHEK2 (checkpoint kinase 2): T68 up; PMID 14695167, 15073169, 15618221, 15533933, 16150728, 15629715 and 6 more
- CREB1 (cAMP responsive element binding protein 1): S133 up; S121 up; PMID 16847055, 9687510, 15073328, 16293623
- CTBP1 (C-terminal binding protein 1): S422 up; PMID 16984892, 15708980
- DCK (deoxycytidine kinase): S74 up; PMID 16361699, 17350163, 26620371
- EGFR (epidermal growth factor receptor): Y1069 up; Y1092 up; Y869 up; PMID 12101233, 18715874, 19336574
- EIF2S1 (eukaryotic translation initiation factor 2 subunit alpha): S52 up; PMID 17553788, 17404396
- GINS2 (GINS complex subunit 2): S182 up; PMID 17525332, 18077418
- GPS1 (G protein pathway suppressor 1): T479 up; S474 up; S483 up; S485 up; PMID 17525332, 18077418, 26986008
- ING1 (inhibitor of growth family member 1): S126 up; PMID 18388957, 17585055
- JUN (Jun proto-oncogene, AP-1 transcription factor subunit): S63 up; S73 up; PMID 14617628, 15159397, 18572021, 11401472, 17283137, 15657432 and 4 more
- KAT7 (lysine acetyltransferase 7): S50 up; S53 up; PMID 18077418, 26572825
- MAF1 (MAF1 negative regulator of RNA polymerase III): S75 up; PMID 17525332, 18077418
- MAPK1 (mitogen-activated protein kinase 1): T185 up; Y187 up; PMID 17404396, 12897059, 17289590, 19036714
- MAPK14 (mitogen-activated protein kinase 14): T180 up; Y182 up; PMID 15629715, 18047584, 18715874, 15657432, 19336000, 11101524 and 3 more
- MAPK3 (mitogen-activated protein kinase 3): T202 up; Y204 up; PMID 17404396, 12897059, 17289590, 19036714
- MAPK8 (mitogen-activated protein kinase 8): T183 up; Y185 up; PMID 11062067, 15657432, 8137421, 17289590, 19036714, 23608534
- MAPK9 (mitogen-activated protein kinase 9): T183 up; Y185 up; PMID 11062067, 19036714
- MCM2 (minichromosome maintenance complex component 2): S108 up; PMID 18077418, 15210935
- NBN (nibrin): S343 up; PMID 17525332, 17526493, 18077418
- NFKBIA (NFKB inhibitor alpha): S32 up; PMID 15856023, 12138192, 12432072
- OGFR (opioid growth factor receptor): S420 up; PMID 17525332, 18077418
- POLR2A (RNA polymerase II subunit A): S1616 up; PMID 16735508, 14662762
- PPM1G (protein phosphatase, Mg2+/Mn2+ dependent 1G): S183 up; PMID 17525332, 18077418
- PRKAA1 (protein kinase AMP-activated catalytic subunit alpha 1): T183 up; PMID 18715874, 24289924
- PRKCE (protein kinase C epsilon): S346 up; PMID 18458086, 18604201
- PRKDC (protein kinase, DNA-activated, catalytic subunit): T2647 up; PMID 16908529, 18077418
- RAD17 (RAD17 checkpoint clamp loader component): S646 up; S656 up; PMID 18339864, 11687627, 11418864, 16872911
- RAD9A (RAD9 checkpoint clamp component A): S272 up; PMID 12709442, 17525332, 11278446
- RIF1 (replication timing regulatory factor 1): T1518 up; PMID 17525332, 18077418
- RPA2 (replication protein A2): S33 up; T21 up; PMID 9295339, 17035231, 19704001, 14872059
- RPS6KA5 (ribosomal protein S6 kinase A5): S376 up; PMID 15568999, 11553624, 15684425
- RPS6KB1 (ribosomal protein S6 kinase B1): T412 up; PMID 11279232, 18715874
- SAE1 (SUMO1 activating enzyme subunit 1): S185 up; PMID 17525332, 18077418
- SMAD1 (SMAD family member 1): S206 up; PMID 17289590, 19914168
- SMC1A (structural maintenance of chromosomes 1A): S957 up; PMID 11877376, 17525332, 18077418
- STAT3 (signal transducer and activator of transcription 3): S727 up; PMID 12562765, 10521505
- TAF15 (TATA-box binding protein associated factor 15): S97 up; PMID 17525332, 18077418
- TCOF1 (treacle ribosome biogenesis factor 1): S1410 up; PMID 17525332, 18077418
- TP53 (tumor protein p53): S20 up; S315 up; S33 up; S37 up; S371 up; S392 up; S46 up; S6 up; S9 up; T81 up; T18 up; PMID 10673500, 15750624, 11397945, 11850826, 12959929, 15629715 and 35 more
- TPR (translocated promoter region, nuclear basket protein): S2050 up; PMID 17525332, 18077418
- TRIM28 (tripartite motif containing 28): S473 up; S824 up; PMID 21851590, 22715096, 16862143
- YAP1 (Yes1 associated transcriptional regulator): S371 up; PMID 17525332, 18077418
- ZBTB21 (zinc finger and BTB domain containing 21): S362 up; PMID 17525332, 18077418
- ZNF281 (zinc finger protein 281): S395 up; PMID 17525332, 18077418

Proteins with sites that go both ways (1):
- P68431: S28 up; T11 down

Signature: UV
